Organism: Homo sapiens
Source: Harmonizome dataset CMAP Signatures of Differentially Expressed Genes for Small Molecules
Set type: small molecule perturbation
Association: gene-small molecule associations by differential expression of gene following small molecule perturbation
Measurement: gene expression by microarray

Increased expression (99):
- PIK3IP1 (phosphoinositide-3-kinase interacting protein 1)
- GTPBP2 (GTP binding protein 2)
- RTN2 (reticulon 2)
- YPEL5 (yippee like 5)
- ZCCHC24 (zinc finger CCHC-type containing 24)
- TBX19 (T-box transcription factor 19)
- MARK4 (microtubule affinity regulating kinase 4)
- ST3GAL5 (ST3 beta-galactoside alpha-2,3-sialyltransferase 5)
- TNFAIP3 (TNF alpha induced protein 3)
- PPFIA1 (PPFI scaffold protein A1)
- N4BP2L1 (NEDD4 binding protein 2 like 1)
- SSBP1 (single stranded DNA binding protein 1)
- GMPR (guanosine monophosphate reductase)
- SCD (stearoyl-CoA desaturase)
- LPIN1 (lipin 1)
- PMAIP1 (phorbol-12-myristate-13-acetate-induced protein 1)
- DBP (D-box binding PAR bZIP transcription factor)
- ARMC8 (armadillo repeat containing 8)
- SLC35E2A (solute carrier family 35 member E2A (pseudogene))
- PER1 (period circadian regulator 1)
- EFNB3 (ephrin B3)
- ARHGEF2 (Rho/Rac guanine nucleotide exchange factor 2)
- TRIM2 (tripartite motif containing 2)
- ZNF277 (zinc finger protein 277)
- LTB (lymphotoxin beta)
- RELB (RELB proto-oncogene, NF-kB subunit)
- KIF5C (kinesin family member 5C)
- FHL1 (four and a half LIM domains 1)
- CHRNB1 (cholinergic receptor nicotinic beta 1 subunit)
- TRIM36 (tripartite motif containing 36)
- PDE9A (phosphodiesterase 9A)
- RNASE4 (ribonuclease A family member 4)
- ATF3 (activating transcription factor 3)
- SRCAP (Snf2 related CREBBP activator protein)
- MKNK2 (MAPK interacting serine/threonine kinase 2)
- SLC4A7 (solute carrier family 4 member 7)
- NDE1 (nudE neurodevelopment protein 1)
- DDIT4 (DNA damage inducible transcript 4)
- MTSS1 (MTSS I-BAR domain containing 1)
- IL21R (interleukin 21 receptor)
- THAP3 (THAP domain containing 3)
- SYNGR3 (synaptogyrin 3)
- ASIC1 (acid sensing ion channel subunit 1)
- PPFIA3 (PPFI scaffold protein A3)
- TXNIP (thioredoxin interacting protein)
- ATP5F1C (ATP synthase F1 subunit gamma)
- ENO2 (enolase 2)
- DTNA (dystrobrevin alpha)
- PRSS8 (serine protease 8)
- MARS1 (methionyl-tRNA synthetase 1)
- OPTN (optineurin)
- QPCTL (glutaminyl-peptide cyclotransferase like)
- BEX4 (brain expressed X-linked 4)
- HDAC5 (histone deacetylase 5)
- LTBP4 (latent transforming growth factor beta binding protein 4)
- ICAM1 (intercellular adhesion molecule 1)
- TAP1 (transporter 1, ATP binding cassette subfamily B member)
- INSIG1 (insulin induced gene 1)
- VLDLR (very low density lipoprotein receptor)
- MST1 (macrophage stimulating 1)
- NUMA1 (nuclear mitotic apparatus protein 1)
- GRB10 (growth factor receptor bound protein 10)
- INHBE (inhibin subunit beta E)
- CHAC1 (ChaC glutathione specific gamma-glutamylcyclotransferase 1)
- PBXIP1 (PBX homeobox interacting protein 1)
- ZNF821 (zinc finger protein 821)
- NUPR1 (nuclear protein 1, transcriptional regulator)
- HSD17B14 (hydroxysteroid 17-beta dehydrogenase 14)
- EPOR (erythropoietin receptor)
- CYP1A1 (cytochrome P450 family 1 subfamily A member 1)
- LOC157562
- KLF9 (KLF transcription factor 9)
- SIRT4 (sirtuin 4)
- WDR59 (WD repeat domain 59)
- TM4SF1 (transmembrane 4 L six family member 1)
- KLHL24 (kelch like family member 24)
- ZZEF1 (zinc finger ZZ-type and EF-hand domain containing 1)
- PCK2 (phosphoenolpyruvate carboxykinase 2, mitochondrial)
- FASN (fatty acid synthase)
- HMGCS1 (3-hydroxy-3-methylglutaryl-CoA synthase 1)
- MFAP3L (microfibril associated protein 3 like)
- LARP6 (La ribonucleoprotein 6, translational regulator)
- SAT1 (spermidine/spermine N1-acetyltransferase 1)
- GADD45A (growth arrest and DNA damage inducible alpha)
- MAFF (MAF bZIP transcription factor F)
- H2BC11 (H2B clustered histone 11)
- DDIT3 (DNA damage inducible transcript 3)
- AP5Z1 (adaptor related protein complex 5 subunit zeta 1)
- CLGN (calmegin)
- MED6 (mediator complex subunit 6)
- VEGFA (vascular endothelial growth factor A)
- EGR1 (early growth response 1)
- MICAL1 (microtubule associated monooxygenase, calponin and LIM domain containing 1)
- ULBP2 (UL16 binding protein 2)
- CCNG2 (cyclin G2)
- WSB1 (WD repeat and SOCS box containing 1)
- USB1 (U6 snRNA biogenesis phosphodiesterase 1)
- SLC7A11 (solute carrier family 7 member 11)
- ANKRD12 (ankyrin repeat domain 12)

Decreased expression (98):
RIBC2, WDR76, TMEM209, RIPK1, ZNHIT2, ADGRA3, HPS6, FAAP24, ZMIZ1, SLIT2, PGCKA1, RIC8B, UBIAD1, FAM30A, STARD13, XRCC2, THNSL1, MPHOSPH8, TOE1, CFAP44, VGF, ZNF652, BFSP1, HERC6, HIRA,
ARHGEF26, SIDT1, GPRC5A, SGK1, HOXC13, PC, POLH, ZBTB38, MMACHC, TRAPPC14, POLR1F, FASTKD5, LCP1, MEPCE, CYP2J2, ZBED8, MTHFS, CENPO, P2RY6, USP36, IMP3, DDX6, OR7E47P, KITLG, DNAJB6,
ZNF480, ZXDC, EPB41L5, ENTREP1, HDAC4, C5AR2, OPA3, TMUB2, PIGH, H4C6, ZNF611, NPY5R, FRS2, CTDSP1, IFT22, TRIM25, SGCG, DRC9, SAYSD1, BCAS1, SLC12A9, MAB21L4, JMJD4, TRPV1, CCNE2,
PIK3R2, MUL1, TET3, ERCC4, RPAP1, MTERF4, B9D2, ARHGDIG, UQCC1, SPINK5, MAP3K20, VEZT, GINS4, CNGB3, DEAF1, TNKS2, LINC03124, CYP26A1, TMPRSS3, IL17RB, RALGPS2, CNR2, AGR2

Gene list: syrosingopine-2753
